Set: Halopemide
Species: Homo sapiens
Database: Enrichr library LINCS L1000 Chem Pert Consensus Sigs
Set type: genes differentially expressed after treatment with a drug or compound
Resource: https://maayanlab.cloud/sigcom-lincs/#/Download

Up-regulated or higher (248):
DLD CES1 KDM5A FZD2 PMEPA1 SPOCK2 KIF5C RBM47 GNA11 PER2 ARCN1 FGFR3 KYAT3 RAD51C UBE3C CSNK1E MRPL15 RRAGD CTSZ PECR KLK3 LUM GLB1L FASN TM4SF1
EIF3B CPM ITM2C ALDH1A2 GCLM ENAH RRP1B BAMBI PITPNC1 RARRES2 DHRS2 PRKAR2B HLTF SMAD7 SRPK2 CLCA1 CCNB1 ADNP HMGA1 JPT1 MMP11 SRC KRT18 KRT20 STK10
FXYD2 TMEM135 MAGEA3 PSMF1 ELN CD52 RPA3 MBOAT7 AMBP NAT10 PIK3C2A NR2F1 GLRX2 MELK RAB21 SLC47A1 RBP4 PLVAP P2RY14 KRT8 IL13RA2 POSTN AKR1B1 SDCBP HES1
KRT19 IFITM3 COL6A2 FGFR4 GPER1 ID4 SFRP4 ID1 PSMA1 DEPP1 PLIN2 MAGEA6 SOBP ZNF146 RHOBTB3 STX3 SLC16A1 UBE2S NETO2 EPHB2 SOX9 GATA2 CD2AP JCAD ELF3
PKM MCAM SNRPB LMO2 REG3A PRR7 COL6A3 TLN1 RBM15B ZWILCH GPI TRIM13 SPANXC PSMG1 ATP5F1D IFI30 RRP12 IFITM2 TSPYL5 PPAN CAMSAP2 USP6NL GRB7 CDO1 GRPEL1
PLK2 CAND1 DUSP3 CD93 PHKA1 SCG5 ID3 CSNK2A1 CASC3 CPB1 KRT23 ABHD11 TPD52 PDLIM1 G0S2 LBP SMG8 ACP5 JUND LRRC17 MAGEA12 RRS1 YTHDF1 DUSP8 CLPX
TMEM158 HIF1A CNN3 TSPAN4 TPRKB ELK3 AGT NDN DNM1L DLK1 SUPV3L1 CTSD KLF9 MTCH2 ABLIM1 SCD CTSH COMP ALDH1A1 CRISPLD2 EPB41L1 NOTCH1 HLA-DQB1 SERPING1 SPRED2
SERPINF1 SSX2IP DUSP11 CEBPA PIP IFITM1 HLA-DPA1 REC8 TSR1 ORM1 DGKZ NUP107 POLR2I CHST1 CADM1 PSMD13 MRPS12 INHBB SOHLH2 COL14A1 CCN5 GPNMB ARG2 ME2 PRAME
RFK G6PD SEC14L1 CD34 MTF2 INHBA SATB2 SERHL2 GGT1 PRRC2A CHD7 SLC14A1 SLC39A6 DACH1 CDC20 EXOSC4 RGS13 RNF44 AURKB FGL2 ARF3 ZNF217 UCHL1 ID2 SIRT3
PSMD12 REG1A UGDH LGALS2 PRKCH TGIF1 GPRC5A PGBD5 CKB GATAD2A TBL1X VDAC1 SPTAN1 WIF1 TRIP6 BTBD3 TFPI2 GAS2 CLGN BST2 MDK CCND2 KRT7

Down-regulated or lower (244):
GLRX, IGFBP2, HBB, SMPX, TNFAIP8, TNS3, SPINK5, MT1F, CSRP1, CCL2, ABCC3, CLDN10, RAB40B, TGFBR2, HSD17B4, DSG3, MT1X, LEF1, TSPAN6, COQ8A, HERPUD1, OXCT1, CP, TMEM165, MAGT1,
LSM1, PDLIM5, SLC39A14, SELE, ADRB2, SNAP25, LRIG1, RNASE2, MT1M, CPD, ERLIN1, RNASE3, MT1HL1, TFF2, SLCO1B3, TOR1A, APOD, CREG1, CD69, S100A9, MOXD1, DMD, ADAM28, SGK1, MUC5B,
NT5E, CXCL12, PSAT1, KCNN4, TCIM, MT1H, SCNN1A, PPL, CDH11, EFNB2, MT1G, S100A6, SPOCK1, SGCE, AKR1C3, PDGFC, SLC1A4, ADD3, EIF5A, TNC, GLUL, SPRR2B, FCGBP, TFF3, HS3ST1,
PRSS12, CHST15, NMRK1, RPA2, KCNJ2, HERC6, CDH13, IL1R1, RAPGEF5, TXNIP, FOLR1, FNDC3B, BAD, RAMP1, PTPRN2, FBLN5, SH3YL1, CXCL2, EGR2, SUV39H1, COLEC12, GNA14, SLC24A3, CH25H, HBD,
RPL10, TPBG, PDE1A, P4HB, BCL2A1, ALOX5AP, CCL19, MT2A, SELENOW, TENT5A, HSPA1A, AOPEP, OGT, CXCL5, VSNL1, ODAM, C4BPA, CXCL6, IRS2, LAMP5, LY75, TSPO, IL15, DIO1, DES,
ARSJ, PYGL, ERLIN2, BEX3, KRT6B, S100A8, CDC42EP3, LMO3, ALCAM, MMP1, CTSE, XPNPEP1, ITGAE, CXCL1, LTF, RPL29, NTRK2, MFAP5, ORC1, GAS1, PI3, FABP4, MAL, DERA, CRABP1,
CFH, RBMS1, SFTPA2, GOLGA8H, IL1RN, NNMT, TMEM97, KRCC1, FGF1, RELB, SFTPC, LAMA3, TFAP2C, TSPAN13, PMP22, XPO7, CYP1A2, CRYAB, SPRR1A, CD55, SLC2A6, MYOF, ANOS1, FXYD3, PAQR4,
ELANE, CSTF2T, ANXA10, DOK5, FGF13, HOPX, IL6ST, GRAMD2B, CRIP1, MYLK, SERPINA1, DKK1, EFNA5, TWIST1, CXCL14, TM9SF3, WFDC2, CST1, CSTA, COL21A1, TUBB6, CCL20, SVEP1, MT1E, FNTA,
PTPRZ1, MGLL, KRT6A, ANXA3, CLU, HSPA2, ICMT, TCN1, TFPI, PKP4, CXCL8, ADAMTS1, PLP2, PBX3, TRPS1, HADH, RSRP1, IFI44L, CPT1A, GSTP1, CALML3, GREM1, TSPAN3, VPS28, PAM,
CRELD2, CEACAM5, IDO1, LPAR1, PLPBP, BASP1, CITED2, FHL1, DHCR24, TCTN1, VCAM1, SPRR1B, PRKCQ, TMEM45A, CYBA, FMO1, MEIS1, LAMB3, HSPA8
